Gene list: CPC001 VCAP 24H-dmp 543-10.0
Species: Homo sapiens
Database: Enrichr library LINCS L1000 Chem Pert
Set type: genes differentially expressed after treatment with a drug or compound
Resource: https://clue.io/

Up-regulated or higher (10):
APOC4, ARID1A, CD53, CD55, FUBP1, IDH2, PUM2, SLC25A46, UGDH, ZYX

Down-regulated or lower (14):
- ADCY9 (adenylate cyclase 9)
- BTF3P11 (basic transcription factor 3 pseudogene 11)
- COL16A1 (collagen type XVI alpha 1 chain)
- CTTN (cortactin)
- IL12A (interleukin 12A)
- IL16 (interleukin 16)
- INTS9 (integrator complex subunit 9)
- KDM3A (lysine demethylase 3A)
- KRT31 (keratin 31)
- NR4A2 (nuclear receptor subfamily 4 group A member 2)
- PSG1 (pregnancy specific beta-1-glycoprotein 1)
- TBC1D1 (TBC1 domain family member 1)
- TRAM2 (translocation associated membrane protein 2)
- XK (X-linked Kx blood group antigen, Kell and VPS13A binding protein)
